Folic acid_C32
Homo sapiens, Harmonizome dataset Tahoe Therapeutics Tahoe 100M Perturbation Atlas

Folic acid perturbation in C32 cell line (Tahoe Therapeutics)

Set type: drug perturbation
Association: gene-drug perturbation associations by differential expression of gene following drug perturbation
Measurement: gene expression by RNA-seq

Increased expression (100):
FN1, PITPNC1, IGFBP3, MDGA2, GPC6, MAGI2, HIVEP3, ENO1, ASPH, FRMD4A, HSP90B1, BACE2, NLGN1, SETBP1, WWTR1, PCDH7, AKAP12, NPC1, PHC2, VIM, GAPDH, PKM, PTGS2, PARVB, PPFIBP1,
PDIA4, DST, TNNC1, EXOC4, ACTN1, YWHAG, ARFGEF3, PRELID2, PYGL, ZSWIM5, A2M, OXR1, NPAS2, RAD51B, NAMPT, LDHA, LEF1, ITGB8, ITPR1, TM4SF1, PRKRIP1, SLC2A3, TANC2, COL19A1, SHROOM4,
NRP2, ZNF704, MTERF1, ZFYVE28, VMP1, SDCCAG8, IFI16, TPM4, ACTG1, AHNAK, IGF2BP3, PHLDA1, PUS7, MTHFD1L, CRYBG3, PCLO, SPTBN1, FAF1, ITGB3BP, TSC22D1, OSMR, SMYD3, BRIP1, IL6ST, AGTPBP1,
ZYX, BPTF, ARL15, BNIP3, SEPTIN9, SRRM2, ICAM1, AHR, STAT3, RCAN1, GMDS, RHOJ, BABAM2, ERO1A, AFAP1, ITGA3, CTTNBP2, MYH9, SFTPA2, RHOBTB3, JMJD1C, TMEM255B, CANX, CLMN, NFKBIZ

Decreased expression (100):
- NUCKS1 (nuclear casein kinase and cyclin dependent kinase substrate 1)
- NDRG1 (N-myc downstream regulated 1)
- VGF (VGF nerve growth factor inducible)
- MKLN1 (muskelin 1)
- NBAS (NBAS subunit of NRZ tethering complex)
- PTK2 (protein tyrosine kinase 2)
- CDC73 (cell division cycle 73)
- KMT2C (lysine methyltransferase 2C)
- PABPC1 (poly(A) binding protein cytoplasmic 1)
- KMT2E (lysine methyltransferase 2E (inactive))
- RNF145 (ring finger protein 145)
- HSPA5 (heat shock protein family A (Hsp70) member 5)
- FMNL2 (formin like 2)
- IFRD1 (interferon related developmental regulator 1)
- FYN (FYN proto-oncogene, Src family tyrosine kinase)
- PTPN12 (protein tyrosine phosphatase non-receptor type 12)
- COPA (coat protein complex I subunit alpha)
- BRWD1 (bromodomain and WD repeat domain containing 1)
- UBR5 (ubiquitin protein ligase E3 component n-recognin 5)
- ZFAND3 (zinc finger AN1-type containing 3)
- WSB1 (WD repeat and SOCS box containing 1)
- RBPJ (recombination signal binding protein for immunoglobulin kappa J region)
- INPP4B (inositol polyphosphate-4-phosphatase type II B)
- MDM2 (MDM2 proto-oncogene)
- NUP58 (nucleoporin 58)
- MT2A (metallothionein 2A)
- PIAS2 (protein inhibitor of activated STAT 2)
- NPR2 (natriuretic peptide receptor 2)
- TMSB10 (thymosin beta 10)
- P4HA1 (prolyl 4-hydroxylase subunit alpha 1)
- SERPINE2 (serpin family E member 2)
- KIRREL1 (kirre like nephrin family adhesion molecule 1)
- SOX5 (SRY-box transcription factor 5)
- CHSY1 (chondroitin sulfate synthase 1)
- KDM3A (lysine demethylase 3A)
- TNPO3 (transportin 3)
- MEF2A (myocyte enhancer factor 2A)
- BIRC6 (baculoviral IAP repeat containing 6)
- WDR45B (WD repeat domain 45B)
- GDF15 (growth differentiation factor 15)
- SCD (stearoyl-CoA desaturase)
- TPD52 (tumor protein D52)
- DENND1A (DENN domain containing 1A)
- HELZ (helicase with zinc finger)
- HLA-B (major histocompatibility complex, class I, B)
- NAP1L1 (nucleosome assembly protein 1 like 1)
- PRKD1 (protein kinase D1)
- MAP3K2 (mitogen-activated protein kinase kinase kinase 2)
- PTPRM (protein tyrosine phosphatase receptor type M)
- HIPK2 (homeodomain interacting protein kinase 2)
- SBF2 (SET binding factor 2)
- CD109 (CD109 molecule)
- PTPRJ (protein tyrosine phosphatase receptor type J)
- IL1RAPL1 (interleukin 1 receptor accessory protein like 1)
- MARK3 (microtubule affinity regulating kinase 3)
- RBM33 (RNA binding motif protein 33)
- SCARB1 (scavenger receptor class B member 1)
- CENPF (centromere protein F)
- UBA6 (ubiquitin like modifier activating enzyme 6)
- RBM39 (RNA binding motif protein 39)
- ANKRD11 (ankyrin repeat domain 11)
- SETD5 (SET domain containing 5)
- GARS1 (glycyl-tRNA synthetase 1)
- PTCHD4 (patched domain containing 4)
- PAN3 (poly(A) specific ribonuclease subunit PAN3)
- UBE2D3 (ubiquitin conjugating enzyme E2 D3)
- KDM5B (lysine demethylase 5B)
- HNRNPA2B1 (heterogeneous nuclear ribonucleoprotein A2/B1)
- NIPBL (NIPBL cohesin loading factor)
- UBE2H (ubiquitin conjugating enzyme E2 H)
- NT5C3A (5'-nucleotidase, cytosolic IIIA)
- RCOR1 (REST corepressor 1)
- SNTB1 (syntrophin beta 1)
- FBXO42 (F-box protein 42)
- ARID1B (AT-rich interaction domain 1B)
- DYRK1A (dual specificity tyrosine phosphorylation regulated kinase 1A)
- ANKRD12 (ankyrin repeat domain 12)
- HMCN1 (hemicentin 1)
- TAGLN2 (transgelin 2)
- RBM25 (RNA binding motif protein 25)
- SFPQ (splicing factor proline and glutamine rich)
- SREK1 (splicing regulatory glutamic acid and lysine rich protein 1)
- CNOT4 (CCR4-NOT transcription complex subunit 4)
- HYCC1 (hyccin PI4KA lipid kinase complex subunit 1)
- MGAT5 (alpha-1,6-mannosylglycoprotein 6-beta-N-acetylglucosaminyltransferase)
- REV3L (REV3 like, DNA directed polymerase zeta catalytic subunit)
- MT1X (metallothionein 1X)
- CERT1 (ceramide transporter 1)
- ATP11B (ATPase phospholipid transporting 11B (putative))
- HSPG2 (heparan sulfate proteoglycan 2)
- RAB7A (RAB7A, member RAS oncogene family)
- ATP13A3 (ATPase 13A3)
- RBFOX2 (RNA binding fox-1 homolog 2)
- CABIN1 (calcineurin binding protein 1)
- COG5 (component of oligomeric golgi complex 5)
- RAB6A (RAB6A, member RAS oncogene family)
- PDE4B (phosphodiesterase 4B)
- CUL3 (cullin 3)
- ATP2B1 (ATPase plasma membrane Ca2+ transporting 1)
- SNX13 (sorting nexin 13)
